# Progesterone

Organism: Homo sapiens
Source: Enrichr library LINCS L1000 Chem Pert Consensus Sigs
Set type: genes differentially expressed after treatment with a drug or compound
Resource: https://maayanlab.cloud/sigcom-lincs/#/Download

Up-regulated or higher (250):
APOD, AXL, CAPRIN2, LSM5, KCTD3, LMO2, SERPING1, AEBP1, PEG10, TNNI1, HMGA2, MBNL1, CTNND1, MGP, ARID5B, S100A14, PDZD2, NNMT, HMGCS1, SERPINF1, EIF5A, MEX3D, TIMP3, FKBP5, CDC20,
IGF1R, PON2, C1R, KLF6, MSMO1, LSS, DENND3, S100P, CLIP2, FAM114A1, RARRES2, TIMP1, RAD23B, DEGS1, NCOA2, SPON2, TSPYL5, SCGB1A1, KRT7, TACC2, BPIFA1, CITED2, EIF1AY, ERGIC2, TSPAN13,
TRAM1, AMMECR1, SERPINB2, TRIM14, FDPS, NUP50, MRPS16, REXO2, AREG, SHC1, FADS2, CYP51A1, DPYSL2, CDK14, TSC22D3, IRS2, IFITM3, HSPA2, CD163, CBS, RIPK2, AKAP12, GLUL, TPPP3, NETO2,
VCAM1, KRT19, CMAS, C1S, CD53, DNM1L, DKK3, WASL, S100A8, NVL, CTDSPL, CILP, AHNAK, COL10A1, SKP2, GLRX, CD55, DEFB1, ALDH1A3, PRG2, CEBPD, C1QB, DOCK4, PRKCI, RPIA,
FADS1, SLC38A2, TFPI2, RTN2, CXCL10, OXTR, SLC39A8, LYZ, NPY1R, MBOAT2, SFRP1, ARHGDIB, FRZB, CXCL9, TCF21, BEX4, LPCAT1, KHDRBS3, TFAP2C, HACD3, ASS1, SGK1, PTPN13, IL7R, SCD,
RPS4Y1, LDLR, AP1S1, F3, SEMA3C, GPRC5A, TMSB15A, TSPAN8, SLC12A2, ARHGAP29, PPFIBP1, SLPI, C7, RBP1, SPRY4, MGLL, DHCR24, STK39, ZBTB16, KLHL23, TMX4, CDV3, SYBU, DKK1, ANXA1,
ST6GALNAC5, TYROBP, WWTR1, C1QA, NDN, CAMK2N1, CNIH4, MSLN, THBS1, PTP4A3, SOX11, KDM5D, ROBO1, NR2F2, SLC2A10, KCNS3, WSB1, ITGB2, TACSTD2, CAV2, SQLE, ZWILCH, THBS2, IL1B, DEPP1,
IGF2BP3, SCNN1A, EMP2, KRT23, LTBP1, TM4SF1, PLEKHM1, FOXO3, ACAT2, GAS1, AZGP1, SLC38A1, TES, FASN, HLA-DPA1, TMEM176B, CSTA, SLC24A3, CEACAM6, CRYBG1, SCEL, CLIC5, ZFPM2, FLRT3, SOD2,
PID1, PCLAF, PTGER3, TBC1D9, LCN2, SULF1, HEBP2, SCUBE2, TSEN2, CYP4B1, RFTN1, ABCC4, EPHA3, RIN2, ANXA3, C2CD5, FST, ARHGEF6, STON1, FILIP1L, FBN2, ADGRG2, LMNB1, GNAQ, NR2F1,
MYH10, HCLS1, IFITM1, PRKAR2B, INPP4B, CALD1, SASH1, PLN, EZR, TNNT1, DES, INHBA, MCUB, CAV1, PKP2, MEIS1, MAOB, CCDC6, CDH11, MSMB, CCNA2, GOLGA8A, ZBTB10, RAPGEF5, WASF1

Down-regulated or lower (242):
ANPEP, GAD1, SIDT2, ST18, LIPG, CXCL2, QPCT, NOTCH1, CLU, FGFR3, LHFPL2, MSX1, INSM1, NDP, LAMP1, SESN1, KRT20, OLFM4, SULT1A1, MAF, NAP1L3, SLAMF7, HMGCS2, NQO1, SPATA20,
CPB1, ABCG2, COG4, BHLHE41, IRF8, PCSK1, IER3, ID2, NR4A2, STAT3, EIF4G3, ATP6V1D, CCL18, RELB, MAP2K6, PPFIBP2, ZNF430, ID3, ID4, CPQ, TG, MPPED2, CCDC85B, GSTP1, KYNU,
NAT1, ABHD4, MEA1, SERPINA1, DDIT3, CCL4, PRAME, CD247, TREM1, CTSS, KRT17, CASP10, USH1C, AKR1B10, CCR1, NRGN, LY75, GABRP, CD40, PLPP3, SIRT3, DIPK1A, EGR2, HMOX1, SMC1A,
CDKN1A, BAMBI, DEFA6, ENC1, VDR, GRWD1, CYP1A2, AKAP7, CDK5RAP3, RNF128, FAM171A1, AP1G2, MAPK13, SOX9, CDH17, GALNT12, STX1A, IL2RB, GSDMB, ALDOC, FOXG1, ZNF266, CA2, UGT8, PFKP,
MAST3, OASL, GRB14, DRC9, RBKS, PPME1, DUSP2, NMB, LGR5, FABP1, SLC39A14, CCL8, ZNF274, SDC2, CTR9, CASP9, TCN1, NFATC3, TM4SF20, JUN, ENO1, TPST2, FCMR, FAM117A, LTF,
LSP1, CYP1B1, GIMAP4, SMOX, FOSB, TKTL1, CHST15, SELL, TSPAN7, GRIA2, RIT1, CYP46A1, AIM2, ZMAT3, HADHB, MET, SLC6A8, ATP6V0D1, RAD9A, KCNK5, KAT7, CLCN3, CEACAM1, FUCA1, OFD1,
RPS5, CXCL5, SORBS2, EPHX1, TERF2IP, GZMB, HEPH, ECI2, BTN3A2, SMAD7, HSPA8, SIK3, NEU1, KIF3B, RUBCNL, EGR3, KRT6A, HBB, GDE1, TSHR, NDRG1, DHRS11, FAH, ZEB2, PRKCH,
ETNPPL, MMP12, SQSTM1, DDB2, EGR1, CYP1A1, TRPS1, IRF4, CXCL8, LRRN3, USP11, PTPN7, NTRK2, CXCR5, ILF2, TLE1, RNF167, PGAM1, SST, CD200, KMT5B, ATF3, HLA-A, DUOX2, ID1,
CLEC2B, ETFB, SLC6A6, KDM3A, SCPEP1, SLC2A1, SPINT2, LAPTM4B, NINJ1, PMP22, HLA-B, VPS45, TLR4, HOOK2, JAG1, MXRA7, ENO2, EGLN3, DLX5, GJA1, PNKP, GZMH, CDKN1B, IL2RG, BCL3,
KDM6A, GCLC, AKR1C3, NDUFA10, MAP1LC3B, PTGS2, WIF1, IFNG, DGLUCY, KCTD5, DLX2, SCN3A, GNPDA1, UBB, GEM, STX18, BHLHE40
